# ZNF683

Organism: Homo sapiens
Source: CM4AI KOLF21J CRISPRi Gene Perturbation Atlas, Harmonizome

Up-regulated genes (241):
SCRIB, MOBP, CLC, ACE2, ARHGAP40, PLEKHA6, LIG3, TLR8, LRRC72, ZCCHC24, RNF183, LIX1, FOXP3, CDV3, ENDOU, C7orf57, GLOD5, CD1C, AVP, MIA, PRKACB, KL, SSTR5, SELENOM, PXT1,
SIX6, AGAP3, RSPO3, NPHP1, PUS7, C1QTNF9B, NPPA, H2BC1, SCPPPQ1, STAMBPL1, QTMAN, C8B, SPANXN4, GPR83, MS4A13, LRRC10B, ARHGEF11, PLEKHG7, LIMS3, TPPP, GDF10, NR2F2, TRIM15, CYP26B1, CD34,
CARD18, USP9X, SLC39A4, OR51I2, B4GALNT2, IL12A, GALNT5, SOFU1, BNIP5, ZNF169, MPIG6B, ZNF560, EFCAB3, HMGCLL1, CCDC154, NRGN, SLC22A7, POTEF, UFSP1, PCDHB8, ZZZ3, LRTM3, EPHB3, CCR9, BRME1,
PLAAT4, HMGCS2, SLC22A14, S100B, MT1A, GPD1, SPDYE6, FOXI2, FXYD3, ZNF418, FGF9, TMEM45B, C8orf89, SLC28A1, ADCY4, APOL6, FSCN2, ITGBL1, SLC22A31, GABRA6, KCNJ15, ACSS1, ERVW-1, PTP4A1, MOG,
NREP, PPEF2, CLCA1, TNFRSF13B, SLC6A18, LARP1, LMX1A, COL19A1, CCDC38, FGFBP2, DLX5, CST7, OR2A25, MAGEA9, SP5, ATOH1, NIFK, PRR18, SLC36A2, IDO2, GIPC3, VWC2L, SPAAR, LARGE1, AGO3,
MSX2, PDK4, CYP3A4, WDR70, GREP1, EPO, NUP210L, AQP4, SST, MARCOL, TMEM235, IL10RA, ACOT1, IL17REL, CROCC2, CFAP276, IGIP, OR52N4, PGBDF, ISL2, TMIGD2, FBXO43, BFSP2, CD28, RASSF10,
JPH2, GRB7, SPDYE12, RSPH1, HAS1, DOK2, HBS1L, GBA3, S100A14, GCM2, PYROXD1, SKOR1, CBLN3, SELE, OR2A14, SMIM23, ITPKA, CAMP, IL31RA, DAW1, ABHD18, TGM1, INHBB, PCDHGA12, RHOXF2,
MAGED4, TMTC3, TMEM225B, MCCD1, NPIPB4, HTR6, SCGN, NOTCH2NLR, C17orf113, ZNF534, CFAP45, GALNT6, IGFBP7, DYNC1LI1, FAM177B, CA1, PDZD9, ANKRD30A, NLRP5, TMEM33, PHYKPL, SPRY1, FGR, KLK12, MAGEA3,
CNGB1, SMPD3, RGS4, RAB25, GNG13, COL6A5, PCDHB9, PRP4K, GOLGA8Q, MAB21L2, TENT5D, THSD4, CIBAR2, OR10AG1, ST6GALNAC1, SELPLG, ISM2, CIP2A, PLEK2, CYGB, CACNG3, NSA2, PHOX2A, RGPD3, GJB4,
PHIP, NPFF, B3GALT1, TG, CHD7, CEMP1, TMA7B, TTC22, CARNS1, FAHD2A, ANXA8, PKP4, AGXT2, ITGAL, SNAI2, MAPK11
